Organism: Homo sapiens
Source: Enrichr library LINCS L1000 Chem Pert Consensus Sigs
Set type: genes differentially expressed after treatment with a drug or compound
Resource: https://maayanlab.cloud/sigcom-lincs/#/Download

Up-regulated or higher (245):
A2M ABCC3 ABCC4 ACOT7 ACOX2 AKAP12 AKR7A2 AKR7A3 ALDH1A2 ANXA4 AOC1 ARMCX5 ASCL1 ATP6AP1 BIK BUB1 C2CD5 C3 C7 CA9 CCL19 CCL20 CCNA2 CCNB2 CD1E
CD44 CD83 CD8A CD9 CDC20 CDC25B CDK18 CEBPZ CEP135 CEP55 CES1 CH25H CHEK2 CHGB CHI3L1 CHI3L2 CHST2 CLDN10 CLEC11A COCH COG7 COL1A2 COL4A5 COL4A6 COL9A3
CP CSRP1 CST3 CSTB CTPS1 CTSE CTSH CXCL10 CXCL13 DLGAP5 DLK1 DNAJC12 DNTT DPYD DTX4 DUSP5 DYNLL1 DZIP1 E2F2 EFHC1 EFR3A EIF3K ENO2 ETNK1 FABP7
FAM120A FAM171A1 FBXO11 FCER1G FN1 GAL GALNT11 GALNT6 GLB1L2 GNAQ GPATCH8 GPER1 GREB1 GRSF1 GSTT1 HAT1 HAUS7 HNMT HOXC6 HS3ST3A1 HSPA8 IDO1 IFI30 IFITM1 IFITM3
IGFBP4 IGLL1 IKBKE IL13RA2 INPP5F IRAK1 ISOC1 JAM3 JMJD6 KIF11 KIF18B KIF20A KLK2 KLK3 KRT19 KYNU LAMC1 LAMP3 LAPTM4B LGALS1 LGALS2 LTF LUM LYZ MAGEA3
MAGEA6 MAL MAOA MAOB MAP1S MELK MGP MMP7 MOXD1 MRPS2 MSMB MT1F MTMR11 MUC5AC MYBL2 MYO5C NANOG NBEA NBL1 NELL2 NFASC NINL NPY NRIP3 NUSAP1
OS9 PAPSS2 PARM1 PBX3 PCGF2 PCP4 PDGFRA PEG3 PENK PFKP PGAM1 PGC PLBD1 PNKP PNMA2 POLR2I PRC1 PRDX2 PRKD3 PRUNE2 PSCA PTX3 QPCT RAD51 RBM38
RCN1 RELB RNF130 RPN2 RRM2 S100A10 SEC63 SEMA4C SERPINA1 SFRP1 SFXN3 SHB SHTN1 SLC24A3 SLC27A3 SLC35F2 SLC47A1 SMAGP SMC1A SMC2 SMCO4 SNCA SNCAIP SOBP SOCS1
SORL1 SOX11 SPIB SRPRA SSBP2 STAP2 STEAP3 STK39 SULT1A1 SUSD4 SYT1 TBC1D8 TBCB TBCD TCEAL2 TEX10 TGFBI TGM2 TH TIA1 TIMP1 TMEM187 TMX4 TNFAIP2 TNFAIP3
TNIP1 TNS1 TPST1 TPX2 TREM1 TSPAN8 TSPYL5 TTC19 TTC28 TTK TXNDC9 UBA1 UBE2C UCHL1 VAT1 VCAM1 WT1 XPO7 YKT6 ZMIZ1

Down-regulated or lower (249):
DSE, OPN3, IGFBP1, DLD, DDX3Y, TNFRSF12A, ACLY, SMARCE1, PLXNC1, HSBP1, UCP2, HEBP2, SLC38A1, COBL, PLAT, PERP, BAAT, DCTN4, CD36, SDC3, DDX21, PMP22, ATP1A2, MRPL13, TIMP3,
BMP7, E2F3, SLC39A6, REEP1, CCN1, STAB1, EIF3A, ARG1, HES1, MFAP5, SNAI2, BCAR3, F13A1, DUSP1, ATF3, MCL1, TSC22D2, RRAGC, MAP7, STAP1, ACTB, PCK1, RAB11FIP1, ADK, SAT1,
DNAJB9, OPHN1, IFIT3, STK17A, GNA15, SLC75A1, PPBP, ASPH, ARHGAP15, NVL, TAC1, GAB2, KDM3A, GC, MEF2C, COPS5, AMOTL2, EIF2S3, UGT2B4, ATP2B1, ACAT2, CLEC3B, KLK5, HMG20B, HSPA6,
HSPA4, TIPARP, SPRR1B, F2RL1, TDP2, STX7, PEX11A, P4HA2, APOLD1, PDP1, CLDND1, HSPA1A, LPL, GRIA2, IER5, KRT6A, MXRA8, ALOX5, HEG1, CAP2, RND3, SERPINC1, CXCL2, DSP, CIAO3,
MARCKS, APCS, FABP4, ID3, FOS, FDPS, MAN1A1, AZIN1, WLS, KRT14, AREG, EVI2A, GNAI3, MECOM, CFHR2, TP53I3, ARHGAP29, LEPR, P2RY14, VTN, CRABP2, SDC1, ETS2, KRT17, LYPLA1,
JCHAIN, MAF, EAF2, AADAC, KRT81, PFKFB3, GADD45A, C4BPB, CCN2, CALD1, HBB, CHMP5, CA2, CYFIP2, CPT1A, CTH, TGIF1, PLIN2, SST, ETFA, TRAM1, CYBA, COMMD10, TCEA1, ASPN,
CLIC5, ANXA3, ZNF217, GATM, CELF2, CARMIL1, INHBA, CPS1, PLK2, VPS26A, FOXF1, IDI1, SCGB1D2, MLLT3, ADH1B, NUAK1, METRN, HEY2, SUPV3L1, SMAD4, ABCC5, PCGF3, HNRNPH1, RCAN1, NMD3,
CYTL1, SCRIB, GREM1, DNAJC15, GMFG, RTN2, MAPK6, AHNAK, NCF2, ELL2, STK10, EXT1, ZSCAN31, SERPING1, FASN, RRS1, ZNF91, CLDN4, RRAGD, CYTIP, MAP1LC3B, TTC9, NCOA2, SPTBN1, SYBU,
OSBPL10, MGLL, CNN2, NR5A2, GSDMB, CNOT4, MET, ITGB1BP1, ECI2, ACKR3, VPS35, PLPP2, SERPINB9, MYO1B, CNN3, KCTD5, GOLT1B, SWAP70, HLA-DQA1, PLAU, ARF6, NOTCH2NLA, EDNRB, SCP2, SAR1A,
TOM1L1, KLF6, SCGB2A2, ALDH5A1, RABGGTB, KRT6B, SCD5, RPS4Y1, RAB7A, PLIN1, HEY1, SLC19A2, BLNK, EIF1AY, EEF1A2, RGS2, GLUL, KDM5D, MXRA5, F3, ELF3, RAB11FIP2, ZMAT3, ADIPOQ

Set: Clinofibrate
